Organism: Homo sapiens
Source: Harmonizome dataset Carcinogenome Chemical Perturbation Carcinogenicity Signatures
Set type: small molecule perturbation
Association: gene-small molecule perturbation associations by differential expression of gene following small molecule perturbation
Measurement: gene expression by L1000 assay

Increased expression (238):
H2BC12, GSTZ1, PMM2, MAP7, CYCS, KIFBP, CIAO3, RPP38, TERT, TESK1, MEST, ZW10, RFNG, CHMP6, RRS1, UBQLN2, TIMM22, SLC27A3, BUB1B, CLPX, SHB, RUSC2, ABHD6, CLDN17, BLCAP,
CGRRF1, H2BC21, SOCS2, UBE2L6, LCN2, GABRD, ARID5B, TENT4A, CCDC87, FAM246A, ZFP36, CA7, ZNF221, KHDRBS2, TAS2R3, ACTL8, MAP3K4, TIAM1, PSG11, SLC6A3, ADAMTS12, H2BC9, ADAMTS6, NOCT, RORC,
IFNAR1, PLA2G2F, CPSF4, RAB11FIP1, KIAA1614, VENTX, PFKL, TEX13B, ZNF446, USB1, PRDM14, FOSL1, OR2C1, BRSK2, CTSD, GDF3, RAB21, STIMATE, GJB4, CHST4, XRCC2, GPR176, COA7, TMEM143, GRIN2A,
TIMP2, PAX1, RAI14, VCPIP1, CDKL1, IL25, MYLK, CRX, HOXA10, PCDHGB5, KCNJ9, HEBP1, MOB3B, IQSEC2, CNTN2, NTSR1, DNAH6, QRSL1, OTUB2, KCNA1, PWP2, HOXB1, DIPK2B, IKBKE, NPDC1,
EDA2R, VRTN, ULBP2, GRIN2C, KRT32, FOXH1, SKIC8, BTNL2, RNF122, FSCN1, CCDC33, NDUFAF4, ALX4, HGS, NEU3, SCN8A, GNGT2, PCDHGA1, PGLYRP1, DAB2, PLCH2, GAS2L1, SPIN2A, LY6G6C, PACC1,
GABRB2, CDC42EP1, UFC1, PRAMEF10, BRME1, GPR21, ODAD2, DYRK3, AMH, ZYX, PLA2G4A, EFR3B, AMBN, VAC14, PODNL1, ARSF, NR5A1, RGSL1, GADD45A, FKBPL, PSRC1, NXPH4, GJA8, CASP2, G6PC2,
KATNIP, ZNF74, KIR2DS2, RBM8A, ALOXE3, KRTAP2-3, FUT1, A4GNT, NRIP2, MMP24, ZFR2, OR3A3, GPATCH8, FURIN, INHBC, MOSPD3, CEMIP2, ASCL3, IRF2BP1, EIF2B3, PPP1R13B, PRKACG, FRS2, HHLA1, EN2,
GRM2, HTATSF1, RGL4, MILR1, TAAR5, KCNJ5, EPHB2, ZBTB22, SLC28A2, PDE1C, ZC3H3, AKAP5, PTK2, CCNC, ARR3, SLC1A6, CNOT3, TRPM6, GAST, NPFFR1, TNFAIP8L2-SCNM1, CMKLR2, EBNA1BP2, ZNF154, ORC3,
PTK2B, EPHA1, HEYL, ADGRG1, ZSCAN2, SIRPA, PSME3IP1, PCDHA9, ADAM11, SLC24A4, OR2H1, KCNAB3, COX10, FZD1, OPN1MW3, CES3, CYP21A2, INSRR, ARL4C, H1-2, SEMA6B, MC1R, CLCN4, MUC3B, SIGLEC5,
SPRED2, CEBPD, MGRN1, TBX5, CLEC5A, RNASE2, MRM2, ASIC3, DLGAP4, ONECUT1, SMIM8, PPP1R17, GBX2

Decreased expression (76):
PLEKHJ1, CD320, UBE2C, TOP2A, MELK, LOC124907782, IDH1, GNAS, NRIP1, CDK1, RPN1, HMGA2, PGM1, FIS1, ADI1, SCCPDH, G3BP1, NNT, P4HA2, NFKBIA, HAT1, SLC2A6, IARS2, TARBP1, HERPUD1,
CDK4, MYC, YKT6, EGF, ALDOC, RBM14-RBM4, PNKP, CDC45, TMED10, SLC5A6, HEATR1, ETFB, TCTN1, EDEM1, UBE2A, EIF5, TBC1D10C, PARP1, CNDP2, CHEK2, PSMB10, BNIP3, NISCH, ICAM3, RSU1,
CPNE3, GFPT1, CHIC2, ABCB6, HYOU1, PCK2, HADH, ACOT2, PSMG1, AKR7A2, GLOD4, ADGRE5, FBXO7, MTHFD2, LOC112694756, ROBO1, RPN2, TOMM70, RABAC1, ANKRD17, GPD1L, TCIM, EIF4EBP1, INTS6, MEPCE,
BLMH

Gene set: CRCGN009_HEPG2_24H:E21
michler's ketone 9.9 um perturbation at 24 h in HEPG2 (Carcinogenome)
